# LJP005 A549 24H-neratinib-10

Organism: Homo sapiens
Source: Enrichr library LINCS L1000 Chem Pert
Set type: genes differentially expressed after treatment with a drug or compound
Resource: https://clue.io/

Up-regulated or higher (69):
ADIRF, ALDOC, ASNS, ATF4, AUTS2, C6orf62, CBS, CD24, CD52, CDH3, CHAC1, COL8A2, COXFA4L2, CRABP2, CRISPLD2, CRYAB, CSTA, CYP4B1, DDX3Y, DSP, EZR, FCMR, FOLR1, GARS1, GPC4,
HACD1, HMOX1, IGF2R, JUN, KLF6, KLF9, KRT14, KRT16, KRT17, KRT5, LAMB3, MAF, MAP7, MICALL1, MYO1B, NEBL, PCK2, PDE4DIP, PHGDH, PRNP, PSAT1, PVALB, RAPGEF2, RFTN1, S100A7,
SCD, SELL, SERPINE1, SERTAD2, SH3YL1, SHMT2, SLC1A1, SLC1A4, SLC3A2, SLC7A11, SPINT2, SPOCK2, SYNGR3, TACSTD2, TARS1, TRIB3, TRIM29, TSC22D3, ZNF395

Down-regulated or lower (51):
AGR2, BCHE, CCL2, CCND3, CDKN2C, COQ8A, CRYM, CXCL12, CYP2E1, DEPTOR, DNAJC12, DNALI1, EFEMP1, EIF5A, ESR1, EXOSC4, FGL2, GNG11, H4C3, HES1, IGFBP3, IGFBP5, LAMA4, LRRC17, MAP2K3,
MDK, MEIS2, MPO, NR0B1, NR2F2, PDLIM3, PLAC8, PLAT, PLK2, RBP1, RELN, RGS2, RGS5, SFRP1, SMARCA4, SNAP25, SOX17, SRGN, TBPL1, TCF4, TFF3, TFPI, TFPI2, TM4SF1, TMEM158,
TOP2A
